C2CD2
Homo sapiens, CM4AI KOLF21J CRISPRi Gene Perturbation Atlas, Harmonizome

Up-regulated genes (296):
FNDC1, KMT5B, KCNAB1, CPHXL2, CD2AP, PRXL2A, MPPED1, PYGM, KDM4D, TNNI1, VIPR1, PANX2, IMPA2, EFCAB8, ZACN, FAM78A, SLC2A5, MMADHC, ZBTB16, SOCS3, CARD14, SPDYE6, GADL1, ZNF470, FOSL2,
RAPGEF3, LCN2, NLRP7, TPH1, ATAD3C, TRIM55, PDHX, ATP13A1, FYB2, STOX1, SCN7A, LRRTM2, KIF19, EVA1A, CARMIL3, GSTM2, TMEM82, PRDM15, HTR1E, SPDYE2B, NR5A2, SLC37A2, HAS2, CLRN1, DNASE2,
GPR52, CLDN22, PRSS55, PLXNA2, CCDC196, PPP1R14B, FBP1, TRMT10A, IRF2BP1, MAP3K19, IQCH, CYP27B1, ATP12A, ALX1, SLFN5, TSPAN10, FBXO39, RNASE9, MCTP1, CP, RERGL, CDH18, BATF2, SFRP5, TRIM38,
CEBPD, STAM2, PPP1R17, JHY, NAT9, TRHR, ERVW-1, TCAP, MEGF10-DT, SLC25A20, CDX4, COL16A1, ZNF654, PIK3C2G, FNDC11, CPLX3, SRMS, TAS2R30, ITGA7, AGR2, XRCC4, ETV4, HHIPL1, LRRIQ1, ZNF835,
KLF7, ADAP2, IL10RA, ESPNL, MMD2, RPS6KB1, SHC2, IGSF11, EFEMP2, FGD3, TLL1, MAG, STX1A, DSE, C22orf15, FAM229A, CX3CR1, CCDC158, ENTPD2, ADTRP, GBE1, PP2D1, POTEF, SERPINF1, PKP1,
DMWD, CCL25, TENT5D, CHADL, STAC3, KLHL4, IQCC, DENND2D, NAP1L5, MIER2, SMPDL3A, ZNF671, IGFBP3, COL19A1, GBX2, C19orf73, SLC39A5, NOXA1, AMDHD2, CCNB1IP1, DYNLT1, NGFR, CLEC4A, MOS, KCNIP1,
HHATL, TAC3, ANKRD22, TMEM254, SIAH3, RAX, RUFY4, SIRAL1, SCN2B, GJA5, CRYBA4, ADAM33, MRAP, SLC24A5, ITGAL, KAT2A, EID3, EGFL6, CSPG5, ZFP36, HMGB2, KBTBD3, SGSH, IFI27, DNAH8,
ZBTB7C, ITPR3, ATP7B, BCL11A, LMOD1, CHAF1B, TEX26, ADGRD2, NPIPB6, OR3A2, PEX12, XKRX, GABRA2, C1QL2, BIK, DTL, KCTD4, HAP1, LYSMD2, SFTA2, TRAF3IP2, TBC1D26, GDPD5, SH2D7, SIGLEC10,
TMEM88, DCTN3, GNRH1, CYP4V2, SH3RF2, RIN1, FGR, PTGDR, CHGA, THAP8, NOXRED1, KIF12, RCOR2, IKZF3, SMTNL1, RDH12, CTAGE15, FMO3, PRDM1, DDX4, ZNF584, C5, SNX31, PTPRN, TP53I13,
GPR78, ERFE, AMACR, TECR, HCRT, RASD1, CTRB2, ZNF823, ENPP2, UNC5A, NAGA, DCLRE1C, RBPMS, SPHK1, CFAP90, SULT1A3, GPR162, TMEM42, IL11RA, CEP192, H4C11, PVALEF, MXRA5, CYFIP1, CYP2B6,
ARAP3, PTPRB, POMC, GBGT1, DPEP2NB, IL16, CRLF2, MST1, GIP, ZAR1, ARAP2, CEP19, CBLN1, HCN3, CD48, ARRDC2, RASL11B, TNMD, KYNU, SV2B, BHLHE41, PCDHA6, RBM11, AHNAK2, RPEL1,
MTFR2, NRN1L, GRIK3, TMPRSS7, TSPAN8, TMEM35A, INSM1, GALNT5, TUBB8B, CD79B, DHX8, PKIG, CGB7, CAMKK1, ATG4A, GPR171, HESX1, PCDHGA7, PLK5, TRIM7, POLR2J2
